Organism: Homo sapiens
Source: Harmonizome dataset Tahoe Therapeutics Tahoe 100M Perturbation Atlas
Set type: drug perturbation
Association: gene-drug perturbation associations by differential expression of gene following drug perturbation
Measurement: gene expression by RNA-seq

Increased expression (100):
- GBE1 (1,4-alpha-glucan branching enzyme 1)
- NDRG1 (N-myc downstream regulated 1)
- AHNAK (AHNAK nucleoprotein)
- PLOD2 (procollagen-lysine,2-oxoglutarate 5-dioxygenase 2)
- SLC2A3 (solute carrier family 2 member 3)
- P4HA1 (prolyl 4-hydroxylase subunit alpha 1)
- LDHA (lactate dehydrogenase A)
- PABPC1 (poly(A) binding protein cytoplasmic 1)
- BNIP3L (BCL2 interacting protein 3 like)
- SDC4 (syndecan 4)
- PGK1 (phosphoglycerate kinase 1)
- CANX (calnexin)
- ASPH (aspartate beta-hydroxylase)
- EIF4B (eukaryotic translation initiation factor 4B)
- EEF2 (eukaryotic translation elongation factor 2)
- MYH9 (myosin heavy chain 9)
- EEF1A1 (eukaryotic translation elongation factor 1 alpha 1)
- RAB6A (RAB6A, member RAS oncogene family)
- PRELID2 (PRELI domain containing 2)
- ARRDC3 (arrestin domain containing 3)
- PCBP2 (poly(rC) binding protein 2)
- ENO1 (enolase 1)
- OGA (O-GlcNAcase)
- TTC3 (tetratricopeptide repeat domain 3)
- ESYT2 (extended synaptotagmin 2)
- UACA (uveal autoantigen with coiled-coil domains and ankyrin repeats)
- BTAF1 (B-TFIID TATA-box binding protein associated factor 1)
- CEP350 (centrosomal protein 350)
- PLAUR (plasminogen activator, urokinase receptor)
- HNRNPA1 (heterogeneous nuclear ribonucleoprotein A1)
- SQSTM1 (sequestosome 1)
- P4HB (prolyl 4-hydroxylase subunit beta)
- UBA6 (ubiquitin like modifier activating enzyme 6)
- NPM1 (nucleophosmin 1)
- PFKFB4 (6-phosphofructo-2-kinase/fructose-2,6-biphosphatase 4)
- BIRC6 (baculoviral IAP repeat containing 6)
- HDLBP (high density lipoprotein binding protein)
- ERO1A (endoplasmic reticulum oxidoreductase 1 alpha)
- PICALM (phosphatidylinositol binding clathrin assembly protein)
- KDM2A (lysine demethylase 2A)
- ZC3H11A (zinc finger CCCH-type containing 11A)
- PJA2 (praja ring finger ubiquitin ligase 2)
- PFKFB3 (6-phosphofructo-2-kinase/fructose-2,6-biphosphatase 3)
- HOOK2 (hook microtubule tethering protein 2)
- EPN2 (epsin 2)
- TAF15 (TATA-box binding protein associated factor 15)
- ANKRD12 (ankyrin repeat domain 12)
- DSPP (dentin sialophosphoprotein)
- SUCO (SUN domain containing ossification factor)
- CCDC47 (coiled-coil domain containing 47)
- ARFGEF3 (ARFGEF family member 3)
- LOC112694756 (uncharaterized LOC112694756)
- ACTG1 (actin gamma 1)
- RBPJ (recombination signal binding protein for immunoglobulin kappa J region)
- AKAP9 (A-kinase anchoring protein 9)
- ZNF292 (zinc finger protein 292)
- TBC1D22A (TBC1 domain family member 22A)
- UBA2 (ubiquitin like modifier activating enzyme 2)
- POFUT4 (protein O-fucosyltransferase 4)
- ZNF638 (zinc finger protein 638)
- HSP90B1 (heat shock protein 90 beta family member 1)
- KDM3A (lysine demethylase 3A)
- TXNIP (thioredoxin interacting protein)
- DDIT4 (DNA damage inducible transcript 4)
- BTBD9 (BTB domain containing 9)
- CSDE1 (cold shock domain containing E1)
- INSIG2 (insulin induced gene 2)
- IMMP2L (inner mitochondrial membrane peptidase subunit 2)
- ERRFI1 (ERBB receptor feedback inhibitor 1)
- COPA (coat protein complex I subunit alpha)
- RNMT (RNA guanine-7 methyltransferase)
- RARS1 (arginyl-tRNA synthetase 1)
- UBR5 (ubiquitin protein ligase E3 component n-recognin 5)
- CNOT2 (CCR4-NOT transcription complex subunit 2)
- KDM7A (lysine demethylase 7A)
- SPTAN1 (spectrin alpha, non-erythrocytic 1)
- PHF3 (PHD finger protein 3)
- CORO1C (coronin 1C)
- EIF4G2 (eukaryotic translation initiation factor 4 gamma 2)
- PTPRJ (protein tyrosine phosphatase receptor type J)
- RUNX1 (RUNX family transcription factor 1)
- COG6 (component of oligomeric golgi complex 6)
- SMYD3 (SET and MYND domain containing 3)
- PARP4 (poly(ADP-ribose) polymerase family member 4)
- UBXN7 (UBX domain protein 7)
- USP34 (ubiquitin specific peptidase 34)
- FHIP1A (FHF complex subunit HOOK interacting protein 1A)
- SERPINB1 (serpin family B member 1)
- KRT8 (keratin 8)
- PHC3 (polyhomeotic homolog 3)
- XRN1 (5'-3' exoribonuclease 1)
- INSIG1 (insulin induced gene 1)
- ASAP2 (ArfGAP with SH3 domain, ankyrin repeat and PH domain 2)
- SCARB1 (scavenger receptor class B member 1)
- PAPOLA (poly(A) polymerase alpha)
- MARK3 (microtubule affinity regulating kinase 3)
- SEC23A (SEC23 homolog A, COPII component)
- CTBP2 (C-terminal binding protein 2)
- FOXO3 (forkhead box O3)
- AKAP10 (A-kinase anchoring protein 10)

Decreased expression (100):
PTMA, TMSB10, HSP90AA1, EGR1, TENM3, RPL35A, RPS6, S100A9, RPL34, HNRNPA2B1, TOP2A, RPLP1, RPS19, RPL17-C18orf32, RPLP2, MKI67, RPL37A, VTI1A, RPS24, FAT1, TUBA1B, VCL, ARID4B, HMGA1, RPL12,
TPI1, ASPM, GNAS, UBE2E2, CARD16, NOP58, RPS8, TOP1, HMGB1, PFN1, SCFD2, ZNF207, RPS12, APBB2, ABLIM1, RAD51B, RACK1, HNRNPD, LPP, RPL32, SERF2, ARIH1, POTEF, SMC4, RTN4,
KIF5B, RPL13A, TBCA, LOC102724023, RPL19, RPS3, TUBB4B, RPL23, RPS13, OLA1, ARID1B, SPIDR, TRA2B, HMGB2, RPL9, RRBP1, ZC3HAV1, FARP1, YBX3, NFIA, SRRM2, RBM39, CENPF, RPS5, RPL28,
NUCKS1, DNAJA1, RPS25, NOP56, ADNP, TUBB, IFITM3, ACACA, LDHB, SRGAP1, MYOF, FTL, RPL8, GPHN, PAN3, LSR, PRRC2B, ZFAND3, RPS29, DLG1, RPS10, RPS27A, SLC38A2, RPS23, FUS

Gene set: Fedratinib (hydrochloride hydrate)_HCT15
Fedratinib (hydrochloride hydrate) perturbation in HCT15 cell line (Tahoe Therapeutics)
